Set: Oral Cutaneous Wound Healing GSE97615 1
Species: Homo sapiens
Database: Enrichr library RNAseq Automatic GEO Signatures Human
Study: GSE97615
Set type: genes differentially expressed between conditions of a GEO RNA-seq study

Up-regulated or higher (250):
POU2AF3, TP53INP2, TRIP10, BDKRB2, FAM117B, H3C6, GALNT5, TPCN1, TMPRSS11B, STRBP, COA3, KLK12, MAL, PPP2R5A, PCSK5, IGFBP2, F2RL3, CD24, RP11-452D2.2, PLS1, WDR44, CRNN, SPINK7, SLC35C1, GALNT3,
IGFBP6, LPIN1, CIMAP2, CRYBG2, RIPK4, RP1-20N18.4, NKX2-3, SUSD4, HS3ST3A1, NQO1, PANK2, CSTB, VSIG8, LMO7, CYP2C18, PRDX1, PAOX, ARF6, KCNG1, SLC7A1, MACC1, CNOT1, ANKRD29, EPB41L1, RRAD,
SPRR3, ACE2, PRSS27, TENM3, SOX2, PLEKHG6, RP11-404P21.8, PDLIM5, GBP6, OTOP3, AIFM2, ATP1B1, ANXA11, GUCY2C, CRACDL, ITPKC, PPL, AC004951.5, RHOD, RP1-34B20.21, LRRC4, SPECC1L, RBM47, CYSRT1, ROGDI,
RMND5B, FUT6, ELF3, PDXK, MUCL3, DENND2D, ACAA1, HSPB8, NUAK2, PHACTR2, SAMD9, MXD1, NHERF1, AKR1A1, C1orf116, RALA, GALNT12, CEACAM5, PGD, USP6NL, CDH16, H2BC7, ADAMTSL5, UBN1, PITX1,
TTC9, RP1-4G17.5, WNT5A, TNFRSF21, NCK2, HOMEZ, SPRR2C, CLCA4, CFAP20DC, IKZF2, EMP1, FOXE1, MAP3K4, COBLL1, MALL, SYTL4, DIO2, IL36A, OXSR1, WNT9A, RBM20, NT5C2, SLK, SFTA2, PITX2,
ECM1, KRT4, FTLP10, IL1RN, ABLIM1, ADH7, TJP1, RHCG, CASP9, PLAGL2, PLXNA2, MIA2, SHROOM3, C6orf132, WASF1, WNK1, SAMHD1, ZNF185, RGMA, NKX2-8, PGBD5, ZBTB5, SLC13A4, FAM3D, RSPH3,
CYP2S1, PRRG4, PPP2R2A, ARK2N, CLEC18B, EYA2, MUC21, ZNF812P, ADGRF1, TMPRSS11BNL, VSIG10L, SLC12A6, SRC, TGM3, RTKN2, CD9, TLR3, CAPN2, KRT13, TRERF1, CYP11A1, ANKRD6, BARX2, ENDOU, TACC1,
ERO1A, DNAJB1, MEIS1, MKRN3, GOLGA6L9, CSTA, BDKRB1, BLNK, RAET1L, KCTD3, PLEKHM1, PDP2, SLC6A4, VPS4B, RFFL, ZNF462, TMOD3, H2BC12, ZNF503, SHMT1, UBE2Q2P2, FAM3B, MAP3K9, TMPRSS11A, CAMSAP1,
LHX8, TTC22, MGLL, SLC16A6, TRIM16L, TGM1, MAGI3, PAX9, UBE2H, CNKSR3, RAET1G, MAB21L2, TMPRSS11E, CTTNBP2, ABHD4, SERPINB13, DBNDD1, CES2, FUT3, LRATD2, PADI3, ANXA1, CREB3L2, MRPS10, VLDLR,
S100A14, RCOR1, PALS1, NIBAN2, CXCL17, ARHGAP20, OR7E14P, HEPACAM, RP11-460E7.8, SH3BGRL2, A2ML1, CLDN7, SOWAHB, EPS8L2, KCTD21, HSBP1, TXN, MUC22, BLZF1, KRT78, TMPRSS11D, FAR1, HIC2, CAPN5, BARX1

Down-regulated or lower (250):
AADACL2, ABCA12, ABCC2, AC025335.1, ACSBG1, ADARB1, ADTRP, ALDH5A1, ALOXE3, ALPK1, ANKK1, ANKRD34C, APOE, AQP9, ARHGEF9, ARRDC4, ASGR1, ASPRV1, ATP13A5, ATP2C2, AZGP1, AZGP1P1, BCHE, BCL7A, BEST2,
BPIFC, BTBD16, BTG1, C10orf55, C1orf216, C2CD4D, C3orf52, C5orf46, C6orf15, CACHD1, CARD18, CASP14, CCDC3, CCL27, CDHR1, CDSN, CEBPB, CFAP263, CHI3L1, CHP2, CHRM1, CLEC2A, CLEC2B, COL4A5, COL4A6,
CXorf65, DEGS1, DLG2, DMKN, DNASE1L2, DSC1, DYNC1LI1, EGR2, EGR3, EID3, ELMOD1, ELOVL7, EMB, EML4, EN1, EPHA4, ESYT3, ETV6, FADS6, FAM167A, FAM234B, FAM3C, FCHO1, FLG2, FOXJ1,
FPGT-TNNI3K, GATA3, GLB1L3, GLRX, GLT1D1, GLYATL1, GPLD1, GPT, GSDMA, GSTA3, HAL, HAND2, HLA-DQB2, HOXA1, HOXA10, HOXA2, HOXA3, HOXA4, HOXA5, HOXA6, HOXA7, HOXA9, HOXB3, HOXB4, HOXB5,
HOXB6, HOXB7, HOXC10, HOXC11, HOXC13, HOXC4, HOXC5, HOXC6, HOXC8, HOXC9, HOXD11, HR, ICA1, IFITM10, IL22RA2, IL37, INAFM1, IRX2, IRX3, ISL1, ITPRID2, KCND3, KCNJ18, KCNMB4, KCNS1,
KCTD15, KIAA0319, KLK1, KPLCE, KREMEN2, KRT10, KRT10-AS1, KRT2, KRT73, KRT77, LCE1A, LCE1B, LCE1C, LCE1D, LCE1E, LCE1F, LCE2A, LCE2B, LCE2C, LCE2D, LCE4A, LCE6A, LIPM, LIPN, LMO1,
LMX1B, LORICRIN, LRIG1, LRP4, LYPD6B, MB21D2, MFAP3L, MSX2, MYRF, NECAB1, NEIL2, NEO1, NEU2, NFE2, NFE2L3, NINJ1, NMNAT3, NPY1R, NPY5R, NRG4, OLFM2, ORAI1, P2RY11, PCDHB6, PLA2G2F,
PLA2G4F, PLEKHH1, PNMA8B, PNPLA1, PODXL2, PON2, PON3, POU2F3, PPP1R14C, PRKCB, PSAPL1, PSORS1C1, PSORS1C2, PSTPIP2, PTGS1, PTPRZ1, PYDC1, QPCT, RHOB, RHOBTB3, RMP64, RP11-295K3.1, RP11-599B13.9, RP11-64D22.1, RTN4RL2,
SCCPDH, SCUBE2, SERPINA12, SERPINA9, SERPINB7, SH3KBP1, SLC15A1, SLC16A10, SLC18A2, SLC1A6, SLC26A5, SLC28A3, SLC39A13, SLC43A1, SLC5A9, SLC68A1, SP8, SRCIN1, SRGAP3, ST3GAL5, ST3GAL6, STIM2, SULT1E1, TEX9, TFAP2E,
THEM5, THRB, TMEM45A, TNFRSF18, TRAM1L1, TRIM10, TRIM15, TRPV3, TTC23L, TTC39B, TTC39C, VGLL3, VTCN1, VWA3A, WFDC2, WFDC5, WNK2, WNT10B, WNT16, WNT3, ZC2HC1A, ZIC1, ZNF287, ZNF541, ZNF788P
